Gene list: CPC012 VCAP 24H-bas 00535043-10.0
Species: Homo sapiens
Database: Enrichr library LINCS L1000 Chem Pert
Set type: genes differentially expressed after treatment with a drug or compound
Resource: https://clue.io/

Up-regulated or higher (73):
AAK1 ABL1 ADAMTS8 ADCY9 ADH5 AKT1 ALDH9A1 ALDOA AMT AMZ2 ARHGAP28 ARHGEF3 ARID5B ASMT BAX CA12 CACYBP CALM1 CASP6 CBFA2T2 CCNA2 CDK2 CDKN2D CDS2 CEP68
CFAP45 CHRDL1 CIZ1 CLCN7 CLCNKB CLEC1B CLEC2B CLPX CLTA CLU COX7A2 CRISP1 CT62 CTBP2 CTTN CYP3A43 DNAJC9 ENSA ETS2 GAR1 GGCX GHR GMNN GNB5 GNG5
GPER1 HLA-DRA HTR5A IDH2 IQGAP1 JPT2 KARS1 KBTBD2 LHCGR LOXL1 MELK MOG MSH6 MTMR1 NAXD NOTCH1 NOX4 P2RY13 PTGER4 SORBS3 SPAG7 SYK TMEM230

Down-regulated or lower (33):
ACTR5, ADGRE3, AEBP1, ALOX12, AMD1, APOA1, ARHGAP28, ARMC8, ATG2B, ATP6V1D, BCKDHB, CACNG1, DAXX, EED, EIF4EBP1, F3, FOLH1, GABRG2, GK, GUCY1A2, HSPB7, IFFO1, IL1B, KAZALD1, KIF14,
KIFBP, LAGE3, PDX1, PPP2R5D, RPL37, TGFBR2, TIMM17B, TRAM2
